Organism: Homo sapiens
Source: Enrichr library LINCS L1000 Chem Pert
Set type: genes differentially expressed after treatment with a drug or compound
Resource: https://clue.io/

Up-regulated or higher (77):
DAPK1 ASRGL1 CUL4A TAF7L LHCGR DPT ANXA11 TMEM97 AKR1C3 BTF3P11 ZNF329 DST GRM1 CCDC144A C6orf120 SLC27A3 CUL4B APBB2 APEH KIF15 DHRS12 HFE COL18A1 WASHC3 GBP2
BAX KLHL26 CCNA1 C2CD2L GNAI2 NR0B2 IMP4 NOLC1 FOSL2 COPS7B INE1 TEDC2 IPO9 KDM6A DGCR8 NR0B1 CHRDL1 FERMT2 GNB5 LIMCH1 ETAA1 EDA ELP3 PSEN1 CORO1A
ANKRA2 GNAT1 APOE MCOLN1 APBA1 GTF2E2 ZWINT ZNF586 COPS8 ALOX5AP ELK1 GRK5 PRY DAG1 BIN3-IT1 ETV2 PLS1 GADD45A RETREG2 GNAI3 BABAM2 ATP6V0A1 KAT2B HSPH1 FBXL12
IGHM TCP11L1

Down-regulated or lower (72):
ZNHIT2 SMNDC1 CCL5 LYRM1 B3GALT1 CTNND1 ZNF79 CDK5RAP3 PTPN1 CCHCR1 DOK4 EHMT1 NMT1 ATP9A SH3BP5 APC2 CTRL EIF4A1 RFX5 DUSP4 ZNHIT6 PPP1R14B MAPKAPK2 TMPRSS3 GHITM
FAM149B1 B4GALT7 QKI NOX4 KNG1 DAXX RECK LINC01565 NOC2L CYP1A1 GET1 ABCA5 ARL3 DMAC2L KRT4 ACTR2 RUVBL1 FZD1 EPHB1 EFHD1 ALX3 CLN8 CD28 FBXO11 AIMP2
ZBTB35 SOX11 NR2E3 TMCO1 ZNF10 GNPDA1 AOX1 FGA ZNF783 CDKN1C WDR83OS MNAT1 GAPDH JMJD6 BAHCC1 NUS1P3 ATP6V0C HHEX ARHGAP26 AP1M2 RPAP1 TOX4

Gene list: CPC010 HA1E 6H-vorinostat-10.0
